Gene list: CPC008 A375 24H-vorinostat-10.0
Species: Homo sapiens
Database: Enrichr library LINCS L1000 Chem Pert
Set type: genes differentially expressed after treatment with a drug or compound
Resource: https://clue.io/

Up-regulated or higher (103):
PRDX3, FBXL12, TAF1A, BCL7C, FSD1, MXI1, NBR1, NR0B2, CDKN2A, RENBP, DST, CDC20, PPFIBP1, L1CAM, CDH17, APOE, SHTN1, PLPBP, HSPA1L, AIRIM, COL1A1, CCDC59, DR1, CHRND, KLHL27,
ALDH1L1, WASHC3, PPIA, NPM1, KDM6A, MSX1, NOTCH1, BATF, NAXD, EPS8L1, NR0B1, VEGFA, MTMR7, PNP, CCND1, GOLGA1, COPS7B, KRT31, PATJ, LAP3, STUM, TBC1D9B, EI24, CHRDL1, TCF20,
RAD50, PSIP1, CCKBR, C11orf71, HUNK, ZNF329, C1QB, BRD3OS, IFT74, RPAIN, BNIP3, MEIS3P1, PTK2B, CDS2, PRG4, OLFML2B, NPHP4, CLEC16A, CBLL1, ARHGAP28, HTR5A, PAGR1, ATXN2L, MRM1, CCR9,
PRCP, NR4A3, ARHGEF18, DSG2, ZWINT, HUS1, COPS8, KCNMA1, C1QA, NSG2, IL16, CYP1A2, CORO1A, TCP11L1, TFCP2, DSTNP2, WSB1, EP400, IVD, ECH1, GHR, FZD9, CRH, CCND2, BTF3P11,
CREBL2, EDA, AHCYL2

Down-regulated or lower (145):
SATB1, LINC01565, AKAP6, APOC4, C2CD2, DAXX, LYRM1, GDF2, ADCY2, ZPBP, ZNRF4, OXCT1, ANXA3, LSR, CES3, EED, CISD1, DEGS1, ASNS, FPGT, ARHGAP33, ITGB3BP, PTPN1, MAPKAPK2, DDX3X,
GORASP2, HEG1, SRC, NALF2, STAT5B, CD47, FGA, COL4A6, EHMT1, BLK, COL10A1, CDH18, CCDC81, ASB1, SH3BP5, FRAT2, CAPNS1, H2AZ2, AGL, ATP6V1D, FUBP1, GMIP, EPHA3, RECK, ASIC2,
ALX3, CAD, FGFR2, ARHGAP25, HLA-DMA, APPBP2, TPD52L2, ACSBG1, TXNL4B, GK, BNC1, ABCC6, ADGRB3, TOP2A, CLN3, LAGE3, CAPRIN2, RFX5, GGA1, STX1A, ZNF839, ELMO1, BTBD3, CDV3, GTF2A1,
DUSP4, GPR25, GAPDH, TIMM17B, BLCAP, SHB, BICD2, GPATCH1, TFDP1, IFNA14, ZP2, AP3S2, COL16A1, RAB21, PSME2, FERMT2, PPID, ACTR2, BABAM2, ATP5MJ, ADAMTS9, HBB, GPX7, CDC14B, CLDN9,
CCL5, GFI1B, FAM163A, BRCA2, EPRS1, BSPRY, ZSCAN12, CACNB1, C2, NUS1P3, ARMC8, H2AC8, FGFR1, DCK, ACYP2, ZNF84, CASP10, VPS72, GAR1, CD84, GABRR2, CLXN, AASDHPPT, DBN1, ANKRD27,
CCHCR1, ZC2HC1C, ACTB, CCDC33, CDKL5, ARID1A, DUSP3, DHRS2, HAMP, ARHGEF40, UBE3B, COL5A1, ADAM5, ASAP3, MYL9, POLR1HASP, CAPRIN1, KDSR, APAF1, JMJD6
